# BRD-K26669427_-666_MCF7_6.0_h_10.0_um

Organism: Homo sapiens
Source: Harmonizome dataset LINCS L1000 CMAP Signatures of Differentially Expressed Genes for Small Molecules
Set type: small molecule perturbation
Association: gene-small molecule associations by differential expression of gene following small molecule perturbation
Measurement: gene expression by L1000 assay

Increased expression (25):
- SLC7A11 (solute carrier family 7 member 11)
- HMOX1 (heme oxygenase 1)
- TRIB3 (tribbles pseudokinase 3)
- TIPARP (TCDD inducible poly(ADP-ribose) polymerase)
- SQSTM1 (sequestosome 1)
- TXNRD1 (thioredoxin reductase 1)
- ARG2 (arginase 2)
- CLIC2 (CLIC family member 2)
- AKR1C1 (aldo-keto reductase family 1 member C1)
- UCHL1 (ubiquitin C-terminal hydrolase L1)
- TDO2 (tryptophan 2,3-dioxygenase)
- MDFIC (MyoD family inhibitor domain containing)
- ABCB6 (ATP binding cassette subfamily B member 6 (LAN blood group))
- NXN (nucleoredoxin)
- AKR1C2 (aldo-keto reductase family 1 member C2)
- DEPP1 (DEPP autophagy regulator 1)
- 1060P11.3
- RNASE1 (ribonuclease A family member 1, pancreatic)
- EPHX1 (epoxide hydrolase 1)
- AKR1B10 (aldo-keto reductase family 1 member B10)
- CASP10 (caspase 10)
- GCLM (glutamate-cysteine ligase modifier subunit)
- HSPA6 (heat shock protein family A (Hsp70) member 6)
- N4BP2L1 (NEDD4 binding protein 2 like 1)
- NQO1 (NAD(P)H quinone dehydrogenase 1)

Decreased expression (22):
- CDC42 (cell division cycle 42)
- LYZ (lysozyme)
- MRPL19 (mitochondrial ribosomal protein L19)
- PRSS3 (serine protease 3)
- EIF5B (eukaryotic translation initiation factor 5B)
- MMP9 (matrix metallopeptidase 9)
- PTCH1 (patched 1)
- PRKACB (protein kinase cAMP-activated catalytic subunit beta)
- REG1A (regenerating family member 1 alpha)
- S100P (S100 calcium binding protein P)
- PITX1 (paired like homeodomain 1)
- SRSF6 (serine and arginine rich splicing factor 6)
- SCG2 (secretogranin II)
- ACTA2 (actin alpha 2, smooth muscle)
- TCN1 (transcobalamin 1)
- SOX9 (SRY-box transcription factor 9)
- TFAP2B (transcription factor AP-2 beta)
- LUC7L3 (LUC7 like 3 pre-mRNA splicing factor)
- CXCL12 (C-X-C motif chemokine ligand 12)
- RGS4 (regulator of G protein signaling 4)
- DKK1 (dickkopf Wnt signaling pathway inhibitor 1)
- CXCL8 (C-X-C motif chemokine ligand 8)
